Organism: Homo sapiens
Source: KEA3, L1000FWD kinase drug targets library
Content: genes that change under drugs that target the kinase (L1000)

Genes (474):
AARS1, ABCG1, ABHD3, ABHD4, ABHD6, ACKR1, ACSF2, ADAMTS1, ADD3, ADGRL2, ADH1C, ADH5, AGR2, AK4, AKAP12, ALOX5, AMIGO2, ANKRD36B, ANP32E, AOC1, APOLD1, APPBP2, AREG, ARG2, ARHGDIA,
ARHGDIB, ARHGEF2, ARHGEF5, ARMCX3, ASF1B, ASNS, ASRGL1, ASS1, ATF4, ATP9A, AURKB, AZU1, BMP7, CALCOCO2, CALM1, CALR, CANT1, CARS1, CAST, CBS, CCL5, CCN1, CCNA2, CCNE2, CCNF,
CCNG2, CCPG1, CCR7, CD38, CD55, CDC20, CDC25A, CDC6, CDC7, CDCA4, CDCA8, CDIPT, CDK1, CDKN1A, CDKN2C, CDKN3, CEBPG, CEMIP, CENPF, CENPU, CEP55, CHAC1, CHI3L1, CHIC2, CILP,
CIT, CKS2, CLC, CLCN3, CLDN5, CLEC11A, CLIC4, CLMN, CLTB, CNN1, CNPY3, COG5, COL1A1, COL9A3, CPM, CSRP2, CTH, CXCL3, CXCL5, CYBA, CYCS, DBF4, DBI, DDIT3, DDIT4,
DDX3Y, DHFR, DLEU2, DLGAP5, DMD, DNAJA1, DNAJB9, DNAJC9, DPYD, DSG3, DSP, DTL, DUSP1, DUT, EFEMP1, EFNA1, EGFR, EIF1, EIF2S2, EIF2S3, EIF4EBP1, ELANE, ELOVL4, EMP3, EMX2,
ENO1, ENPP2, EPAS1, EPHA2, EPRS1, EPS8, FANCA, FANCI, FASTKD5, FBN2, FCN1, FEN1, FERMT2, FHL1, FILIP1L, FLG, FLRT3, FOXM1, FUS, FZD10, G3BP1, GAB2, GABRP, GALNT2, GARRE1,
GARS1, GAS7, GATA6, GATM, GCNT3, GFPT1, GINS1, GINS2, GLS, GPRC5A, GRB10, GTPBP2, GTSE1, GULP1, GZMA, H2AX, H2AZ2, H4C3, HACD1, HAPLN1, HAX1, HBP1, HELLS, HERPUD1, HES1,
HJURP, HMGB1, HMGB2, HMGB3, HMGN5, HMOX1, HNRNPA3, HNRNPD, HP, HPGD, HSD11B1, HSDL2, HSPA13, HSPA9, ICMT, IFI27, IFRD1, IGBP1, IGF1, IGF2BP3, IGFBP2, IGFBP3, IL1A, IL1B, IL6,
INHBA, INHBB, INPP4B, IQGAP2, IRX5, ISG20, ITCH, ITGAM, ITGB1BP1, ITGB4, KDM6A, KIF11, KIF15, KIF18B, KIF20A, KIF2C, KIFC1, KLF4, KLF5, KLK6, KRT18, LAMB3, LAMC1, LAPTM4B, LARP6,
LGALS4, LIG1, LINC00342, LMNB1, LMNB2, LMOD1, LPCAT1, LRP10, LSM3, LSS, LTF, MAFF, MAGED2, MAOA, MAP4K4, MAP7, MAST4, MCAM, MCM10, MCM2, MCM3, MCM4, MCM6, MCM7, MEGF9,
MELK, MET, MFAP5, MGP, MICAL2, MKI67, MMP7, MMP9, MSH2, MSLN, MTHFD1, MTHFD2, MTMR11, MTSS1, MXRA5, MYBL1, MYBL2, MYH11, NCAPG, NCAPH, NDRG1, NDUFS6, NEBL, NEFL, NEU1,
NFE2L1, NIBAN1, NOP56, NOTCH3, NPC1, NPY, NSD2, NUCB2, NUP107, NUPR1, NUSAP1, NXN, OGT, OIP5, OLFM4, ORM1, P3H2, PAICS, PAIP1, PARP2, PCK2, PCLAF, PCNA, PDCD10, PDGFA,
PDXK, PER3, PHACTR2, PHGDH, PI3, PIK3R1, PIM1, PIMREG, PKM, PLAAT4, PLK1, PLPP1, PLPP3, PLS3, PMAIP1, PMS1, PNISR, PNRC1, POLD4, POLE2, POLR1D, POLR2I, PPARD, PPFIBP2, PPIB,
PPP1R15A, PRAME, PRC1, PRKAR2B, PRKCB, PRKDC, PRPF4, PRSS8, PSAT1, PSEN1, PSIP1, PTP4A2, PTTG1, PTX3, PYCR1, PYGB, QDPR, RAB2A, RAB32, RAB3GAP1, RANBP6, RARRES2, RBCK1, RBKS, RBM34,
RELB, RFC3, RGS2, RGS5, RIT1, RRAGC, RRM1, RRM2, S100A8, S100P, SAP30, SAP30BP, SARS1, SAT1, SCD, SCNN1A, SCRN1, SELE, SEMA3B, SEMA3C, SERINC3, SERINC5, SERP1, SERPINA1, SERPINB1,
SERPINB2, SERPINB8, SERPINI1, SHMT2, SKP2, SLBP, SLC1A4, SLC1A5, SLC2A1, SLC2A5, SLC35F2, SLC37A4, SLC38A1, SLC38A2, SLC39A14, SLC3A2, SLC5A6, SLC7A1, SLC7A11, SLC7A5, SMC4, SORD, SPATA20, SPINT1, SPRR2B,
SPTLC2, SQLE, SQSTM1, SRD5A1, SRPX, SRSF2, SRSF3, SRSF6, SRSF7, STC2, STEAP3, STK24, SUB1, SUMO3, SYNCRIP, SYNE1, TACC3, TARS1, TCF3, TCF7L2, TF, TFAP2B, TFDP1, TFF1, TGFB1,
TGIF1, THBS2, TIMM9, TMBIM6, TMEM158, TMEM97, TNFRSF10B, TNKS2, TNPO1, TOM1L1, TOP2A, TPX2, TRAPPC10, TRIB2, TRIB3, TRIP13, TROAP, TSC22D3, TSEN2, TSG101, TUBB2A, TUBB3, TUBB4B, TUFT1, TYMS,
UBE2C, UBE2H, UBE2S, UBR7, UGDH, UNG, UPP1, USP9X, VEGFA, VPS28, VRK1, VWF, WAC, WARS1, WDR45, WFDC2, WIPI1, XBP1, YARS1, ZBTB18, ZBTB20, ZNF277, ZWILCH, ZWINT

Set: AKT1.AKT2.AKT3 CPC002 PC3 24H:BRD-A42649439-001-02-8:10
